Organism: Homo sapiens
Source: Enrichr library LINCS L1000 Chem Pert Consensus Sigs
Set type: genes differentially expressed after treatment with a drug or compound
Resource: https://maayanlab.cloud/sigcom-lincs/#/Download

Up-regulated or higher (240):
CDC20 FGFR3 TRPS1 GM2A FNBP1 BRD2 NLRP2 U2AF1 WWP2 DMBT1 GPRC5B PDPK1 DEPDC1 CHST11 GPM6B ELOA ADI1 TCL1A POR PAPSS1 KIF20A MPP1 GALNT2 TOMM34 RSRP1
CLSTN1 COL4A5 CAV2 SERPINI1 PTGDS MT1G CEMIP2 GLIPR1 PTTG1IP STUB1 ENTPD4 G6PD PEBP1 CXCL2 CHD4 AKIRIN1 CX3CR1 PPP1CC MT1E FLNA PCCA SCRIB HACD1 HOMER1 GPRC5A
FNTA TMEM50A ATP1B3 FTH1 LRPAP1 EGR1 OSBPL3 EIF3B LANCL2 TIPARP RCOR1 ID1 SH3BGRL TPD52 PHLDA1 ARG2 FAM117A PRDX1 KPNA2 ALB PRKACB ACTN4 CLIC3 CHMP4A JCHAIN
MT1F CADM1 BIRC5 OSTM1 KIF5B MAP4K4 THOC2 SLC25A4 ACTC1 GTF3C1 STXBP1 PPP3CA IMPA1 SQSTM1 HMMR SERPINA3 ZCCHC14 DIRAS3 SFPQ BIK CRK MT2A DLK1 DNAJC6 WDR1
HSP90AA1 VCL MCM3AP CENPF FAM50A UPF3A PIEZO1 MYO5A TXNRD1 SMC4 NACC2 TLE1 ITGA6 CDC25B TECPR2 FZD5 SDC2 KIF14 SACM1L GLG1 CCDC92 PUM1 ALCAM MFSD12 LAGE3
GPNMB LSS NDC80 EIF5B RPS6KA2 AKT1 MAST2 SEC62 MT1HL1 NPTX2 MED1 CXCL3 ATP5IF1 LEFTY1 KYAT3 PHLDA2 EIF4G3 DAAM1 EZR PNMA8A PSMD12 PSME4 AURKA ATMIN CKS2
MT1X SERPINA5 R3HDM1 WIF1 CIRBP MYBL1 SSB TFF1 RGS13 CLDN3 CCNB2 SMARCA5 LIN28A PITRM1 PSRC1 PCDH9 RRP1B LASP1 PLK2 KIF5C CD9 SLC7A5 UBE2S BUB1 DLC1
LAPTM4B GMPR CORO1C HMG20B MT1H PRKAR2B SERINC5 CSGALNACT1 NT5E TACC3 CAP1 ADAM9 GNAI2 DRAP1 FAM171A1 DHX29 PLAAT1 ZDHHC11 NTS ODC1 VCP CTSB ABCC10 EGR3 USP7
SAFB2 TM9SF3 LOXL2 TMEM158 YKT6 JPT1 CDH1 DLGAP5 BAG2 CCNB1 CAV1 AP3D1 COL4A6 CDCA8 PPP2R5A ENAH KIF2C TAX1BP3 CCT6A DAG1 AMZ2 RBM6 CENPE FYN ARPC1B
NCALD PODXL GNB1 TRIB2 PLK1 PDXK UCHL1 RABEP2 TOB1 TAOK3 CSTB WASHC4 CCDC85B TUBB3 COTL1

Down-regulated or lower (244):
DCN, PLAAT4, MXI1, LOX, AQP1, CDK2, SHMT2, SSPN, MLLT11, COL6A3, CXCL9, EEF1AKMT3, FOXO4, CDC45, IL17RB, TRIB3, PERP, RPL26, OSER1, STMN2, TNFRSF11B, TRIB1, MTHFD2, CCL2, SLURP1,
DTL, SLC27A2, CGRRF1, PYCR1, PSMB8, CFB, TP63, COXFA4L2, USP1, NOP53, PLAC8, F5, HLA-DPB1, GNPDA1, RHOBTB1, INHBA, RGS5, SLC2A10, PDIA6, GNG11, MANSC1, ECHDC2, CASP4, B4GALT5, THBS2,
IFITM2, IL1R1, CDK4, PHGDH, LY6E, AHR, SOX4, IFI44, MAFB, GBP2, ENPEP, F12, UGT2B28, TOMM70, SERPINB2, TCIM, ANG, IFIT5, SCP2, PLTP, VPS72, PSMB9, GATM, FMO3, RAD51AP1,
CALML3, CEACAM5, BEX4, PRDX3, BGN, TMEM176B, HSPA1A, ASNS, IFI44L, APOL3, CCNE2, YEATS4, ALDH1A1, IGFBP4, MCM2, CXCL11, LY6D, DEPP1, MCM5, CXCL12, IFITM1, NME4, IFRD2, FMO5, OAS1,
CD58, SYBU, HS3ST1, RPL10, WEE1, SMPDL3A, MPO, PPARG, GINS1, SPINK5, CCL19, SGCE, IFI16, POLE2, FAR2, MRPS2, RASGRP1, TMEM267, KRT19, XBP1, AKR1C3, GOLT1B, CA12, APOBEC3G, COL3A1,
CCL8, AMACR, PEX11B, CDK1, CYB5A, COBLL1, CEACAM6, RUSC1, ICAM3, EGFL6, ADH1C, WFDC2, PCOLCE, CRIP1, ASPA, UBE2A, RAD51, CCN3, TFPI2, ATF1, PARP2, DUSP11, C1S, S100A2, VCAM1,
FEN1, TSC22D3, UBE2C, PRELID3B, HPGD, NUPR1, GALNT14, ERGIC3, ZWINT, S100A11, TMEM97, HOPX, CRYL1, DDX60, CXCL14, TMEM176A, LPAR1, CD200, ACSL5, ARHGDIB, RAD1, MDK, WNT5A, DNAJB9, ASPN,
CXCL10, CSTA, CCND2, MCM6, NISCH, SERPINH1, CCNB1IP1, RRM1, APOL6, ACTL6A, BHLHE41, CDH6, CHEK2, HOXB7, TCEAL9, RFC4, KDELR3, BRIX1, PCLAF, NREP, PRPS2, ACTA2, RCN1, FCGRT, ZNF232,
NOTCH3, MSH6, EMP1, CYP2J2, TOP2A, CEP57, ALDH3A1, MXRA5, APH1A, RAB25, ABLIM1, HMOX1, FMOD, HSPA6, GUCY1A1, ZNF432, KRT6A, SPARCL1, TACSTD2, S100A14, MIS12, MPZL2, MAPK13, MFAP2, MORC4,
NXT1, MFAP4, METTL18, MCM3, AQP3, TOPBP1, UNG, FIS1, SORBS3, CDKN2C, IRF1, PRIM1, TSPAN8, TSPAN6, B4GAT1, HMGA2, SORBS2, C1R, S100P

Set: Volasertib
